Silenced gene: IRS2
Species: Homo sapiens
Database: CM4AI KOLF21J CRISPRi Gene Perturbation Atlas, Harmonizome

Up-regulated genes (257):
MS4A4E, TAT, CD200R1, EMILIN1, C11orf91, TBC1D28, GATA4, KLK12, GATA5, PCDHGB4, CPLX4, GPR26, OR56A4, SLC26A1, PPP1R2B, PMAIP1, ART1, NPAP1, PIN4, FIP1L1, ZNF98, SSC5D, SNX31, CPO, FAM186B,
SLC9A3, CISH, POTEI, TOB1, MAPK11, MESP1, OR10A6, OASL, RPL26, SPINT4, RPL7L1, ARSA, SUCLG2, HRH4, CCER1, CD34, CMTM5, LURAP1L, SOSTDC1, LAMTOR5, LAMP5, CFAP74, HORMAD2, FNDC1, ARHGAP28,
BLCAP, MPP4, FOXH1, TRAF3IP3, UBA7, SCRT2, SMG7, IL18R1, MEIOSIN, ASB14, LRRC24, TRAM1L1, KCNK18, LRRTM2, CDC37L1, UMODL1, PPARGC1A, COX8C, C11orf86, PARP3, NPPA, PHKA2, TAS2R5, ITPKA, TRPV5,
TEX11, SLC5A8, RASSF10, SMIM17, WEE2, VSIR, SLAMF1, RPEL1, UCP1, ETNK1, TFPI, DEFB134, DIPK2B, GATA6, COPS8, TRIM15, WNT2, ARHGAP10, HNMT, UBE2W, MINAR2, TMEM217, MGAM2, LRRC14, GUCY2F,
CLDN5, IRX1, ABCC9, TMEM91, CROCC, ADH6, LIPH, CXorf65, RAD9A, DRC5, HHLA2, SMCO1, CABCOCO1, C10orf90, VWA5B2, MBTPS2, ACE2, GCKR, PLOD3, DCLK3, CATSPER3, MITD1, CLEC19A, EPHA10, CHRNG,
ZNF835, GMCL2, CHRNA10, EXOC1L, LCN2, TAPT1, SGPP2, PGR, TNFRSF6B, TBC1D8, SLC25A31, SERPINE3, HEPH, LRRC8C, SPINK6, CRHBP, ABCA13, GH2, LATS2, GABRE, EBF2, VSIG1, FETUB, TRPM2, SYAP1,
NCR3, STAT3, CXCR6, AGMO, BCO2, MRPL32, HIPK4, TEKTL1, MMRN1, SLC10A6, KCNV1, DCUN1D5, LOC124906892, ITM2C, CTSF, SAMD15, PLA2G10, NDUFS1, PHF20L1, ENTPD8, SRSF5, GFAP, AGAP2, ITGB7, NMBR,
CHRNB4, CXCL13, C5AR1, NME5, OLAH, ASGR2, DCSTAMP, PXK, GTF3C3, PPFIBP1, PEX5L, LEMD2, WNK1, GLIPR1L2, OR52N5, PCDHAC2, SLC16A11, GAD2, RD3, DNAJB13, ASPHD2, ZCCHC24, UBE2L5, MRPS7, SETX,
H3C13, GIMAP2, NEUROG2, GOLGA8M, RBM14, BAZ2A, NEFH, DLX3, MLANA, HSPB9, HYAL2, PAXIP1, AADACL3, GLRA3, RAB40B, TTC1, TUBA3D, ABCA8, DEPDC1B, SPATA16, GREM1, P2RX7, TESC, ABCC12, PEA15,
EIF2S3B, TMEM229A, NGB, ANXA7, DCT, MMP20, SEC23A, FNDC7, NASP, CDKL1, CPT1C, PDK4, OR2AG2, ADRB2, ALKAL1, MYL10, TLDC2, SPACA6, PCDHGA3, L2HGDH, SPEM2, PCDHB4, KCNAB1, CDC20B, HBG2,
C1orf105, DUSP29, ATOH8, DNAJC22, APOC2, HCLS1, LCT
